Organism: Homo sapiens
Source: Enrichr library LINCS L1000 Chem Pert
Set type: genes differentially expressed after treatment with a drug or compound
Resource: https://clue.io/

Up-regulated or higher (75):
- S100P (S100 calcium binding protein P)
- ICAM1 (intercellular adhesion molecule 1)
- LYN (LYN proto-oncogene, Src family tyrosine kinase)
- SLC2A10 (solute carrier family 2 member 10)
- SERPINA1 (serpin family A member 1)
- PYGL (glycogen phosphorylase L)
- CEMIP2 (cell migration inducing hyaluronidase 2)
- AREG (amphiregulin)
- LGALS3 (galectin 3)
- BIRC3 (baculoviral IAP repeat containing 3)
- GNAI1 (G protein subunit alpha i1)
- CLIC3 (CLIC family member 3)
- ISG15 (ISG15 ubiquitin like modifier)
- GLRX (glutaredoxin)
- CXCL8 (C-X-C motif chemokine ligand 8)
- H2BC5 (H2B clustered histone 5)
- YKT6 (YKT6 vesicular SNARE protein)
- VEGFA (vascular endothelial growth factor A)
- SLC6A14 (solute carrier family 6 member 14)
- CYP1A1 (cytochrome P450 family 1 subfamily A member 1)
- EMP3 (epithelial membrane protein 3 (MAM blood group))
- LTF (lactotransferrin)
- S100A14 (S100 calcium binding protein A14)
- STC2 (stanniocalcin 2)
- MMP9 (matrix metallopeptidase 9)
- TFF1 (trefoil factor 1)
- CSTA (cystatin A)
- TFF3 (trefoil factor 3)
- CDKN1B (cyclin dependent kinase inhibitor 1B)
- SFRP1 (secreted frizzled related protein 1)
- SCGB2A1 (secretoglobin family 2A member 1)
- LYZ (lysozyme)
- EXOSC4 (exosome component 4)
- LCN2 (lipocalin 2)
- SNHG32 (small nucleolar RNA host gene 32)
- KRT6B (keratin 6B)
- DAD1 (defender against cell death 1)
- FMOD (fibromodulin)
- TNFAIP3 (TNF alpha induced protein 3)
- NFKBIA (NFKB inhibitor alpha)
- BTG3 (BTG anti-proliferation factor 3)
- H2BC12L (H2B clustered histone 12 like)
- TGFBI (transforming growth factor beta induced)
- CCL20 (C-C motif chemokine ligand 20)
- SOD2 (superoxide dismutase 2)
- SLC35D1 (solute carrier family 35 member D1)
- CFB (complement factor B)
- AURKA (aurora kinase A)
- FTH1 (ferritin heavy chain 1)
- MSLN (mesothelin)
- S100A9 (S100 calcium binding protein A9)
- H1-2 (H1.2 linker histone, cluster member)
- ORM1 (orosomucoid 1)
- KLK10 (kallikrein related peptidase 10)
- CAV1 (caveolin 1)
- PLK1 (polo like kinase 1)
- CD44 (CD44 molecule (IN blood group))
- PDZK1IP1 (PDZK1 interacting protein 1)
- DDIT4 (DNA damage inducible transcript 4)
- GREB1 (growth regulating estrogen receptor binding 1)
- KLK6 (kallikrein related peptidase 6)
- PAPSS2 (3'-phosphoadenosine 5'-phosphosulfate synthase 2)
- MSMO1 (methylsterol monooxygenase 1)
- TNFAIP2 (TNF alpha induced protein 2)
- PI3 (peptidase inhibitor 3)
- SERPINA3 (serpin family A member 3)
- PTP4A1 (protein tyrosine phosphatase 4A1)
- H2AC6 (H2A clustered histone 6)
- CHI3L1 (chitinase 3 like 1)
- RHOBTB3 (Rho related BTB domain containing 3)
- RXYLT1 (ribitol xylosyltransferase 1)
- TIMP1 (TIMP metallopeptidase inhibitor 1)
- CENPE (centromere protein E)
- KLK11 (kallikrein related peptidase 11)
- CSGALNACT1 (chondroitin sulfate N-acetylgalactosaminyltransferase 1)

Down-regulated or lower (51):
- ADAMTS1 (ADAM metallopeptidase with thrombospondin type 1 motif 1)
- AIM2 (absent in melanoma 2)
- AQP3 (aquaporin 3 (Gill blood group))
- ATMIN (ATM interactor)
- BLNK (B cell linker)
- BMI1 (BMI1 proto-oncogene, polycomb ring finger)
- CADM1 (cell adhesion molecule 1)
- CAMK2N1 (calcium/calmodulin dependent protein kinase II inhibitor 1)
- CCN3 (cellular communication network factor 3)
- CDK19 (cyclin dependent kinase 19)
- CDR2L (cerebellar degeneration related protein 2 like)
- CEP15 (centrosomal protein 15)
- CLU (clusterin)
- CMAHP (cytidine monophospho-N-acetylneuraminic acid hydroxylase, pseudogene)
- CX3CR1 (C-X3-C motif chemokine receptor 1)
- CXCR4 (C-X-C motif chemokine receptor 4)
- EDNRB (endothelin receptor type B)
- ELF3 (E74 like ETS transcription factor 3)
- ELK3 (ETS transcription factor ELK3)
- EPCAM (epithelial cell adhesion molecule)
- GALNT7 (polypeptide N-acetylgalactosaminyltransferase 7)
- HDAC9 (histone deacetylase 9)
- HOXB2 (homeobox B2)
- HOXB6 (homeobox B6)
- HOXB7 (homeobox B7)
- HS3ST1 (heparan sulfate-glucosamine 3-sulfotransferase 1)
- HSPA1A (heat shock protein family A (Hsp70) member 1A)
- LAPTM4B (lysosomal protein transmembrane 4 beta)
- LCP1 (lymphocyte cytosolic protein 1)
- MAGEA3 (MAGE family member A3)
- MAP1B (microtubule associated protein 1B)
- NELL2 (neural EGFL like 2)
- NHERF1 (NHERF family PDZ scaffold protein 1)
- NREP (neuronal regeneration related protein)
- PAX2 (paired box 2)
- PBX1 (PBX homeobox 1)
- PFKFB3 (6-phosphofructo-2-kinase/fructose-2,6-biphosphatase 3)
- PIK3R3 (phosphoinositide-3-kinase regulatory subunit 3)
- PLXNC1 (plexin C1)
- PRKACB (protein kinase cAMP-activated catalytic subunit beta)
- PRKCA (protein kinase C alpha)
- PRKCD (protein kinase C delta)
- PTGS2 (prostaglandin-endoperoxide synthase 2)
- SLC3A1 (solute carrier family 3 member 1)
- SORBS1 (sorbin and SH3 domain containing 1)
- SUMO2 (small ubiquitin like modifier 2)
- TLE1 (TLE family member 1, transcriptional corepressor)
- TMEM47 (transmembrane protein 47)
- TNFSF10 (TNF superfamily member 10)
- TRIL (TLR4 interactor with leucine rich repeats)
- ZMIZ1 (zinc finger MIZ-type containing 1)

Gene set: LJP005 SKBR3 24H-PF-477736-1.11
